Gene list: Retinoic acid_NCI-H2347
Species: Homo sapiens
Database: Harmonizome dataset Tahoe Therapeutics Tahoe 100M Perturbation Atlas
Description: Retinoic acid perturbation in NCI-H2347 cell line (Tahoe Therapeutics)
Set type: drug perturbation
Association: gene-drug perturbation associations by differential expression of gene following drug perturbation
Measurement: gene expression by RNA-seq

Increased expression (100):
- FNDC3B (fibronectin type III domain containing 3B)
- TRIO (trio Rho guanine nucleotide exchange factor)
- HSPA5 (heat shock protein family A (Hsp70) member 5)
- GRB10 (growth factor receptor bound protein 10)
- SAMD4A (sterile alpha motif domain containing 4A)
- EXT1 (exostosin glycosyltransferase 1)
- TSC22D2 (TSC22 domain family member 2)
- PLEC (plectin)
- LIMCH1 (LIM and calponin homology domains 1)
- ABTB2 (ankyrin repeat and BTB domain containing 2)
- LAMB3 (laminin subunit beta 3)
- ABCA1 (ATP binding cassette subfamily A member 1)
- ZSWIM6 (zinc finger SWIM-type containing 6)
- AHNAK (AHNAK nucleoprotein)
- PPARD (peroxisome proliferator activated receptor delta)
- FLNB (filamin B)
- AKAP13 (A-kinase anchoring protein 13)
- CTBP2 (C-terminal binding protein 2)
- SMAD3 (SMAD family member 3)
- MBOAT2 (membrane bound glycerophospholipid O-acyltransferase 2)
- UBE2H (ubiquitin conjugating enzyme E2 H)
- PDLIM5 (PDZ and LIM domain 5)
- MSI2 (musashi RNA binding protein 2)
- SMURF1 (SMAD specific E3 ubiquitin protein ligase 1)
- PPP1R13B (protein phosphatase 1 regulatory subunit 13B)
- GPRC5A (G protein-coupled receptor class C group 5 member A)
- LPP (LIM domain containing preferred translocation partner in lipoma)
- MICAL3 (microtubule associated monooxygenase, calponin and LIM domain containing 3)
- RALGPS2 (Ral GEF with PH domain and SH3 binding motif 2)
- LHFPL2 (LHFPL tetraspan subfamily member 2)
- CTNND1 (catenin delta 1)
- AFF4 (ALF transcription elongation factor 4)
- RAI14 (retinoic acid induced 14)
- OGA (O-GlcNAcase)
- DUSP10 (dual specificity phosphatase 10)
- NRIP1 (nuclear receptor interacting protein 1)
- RCOR1 (REST corepressor 1)
- SERINC5 (serine incorporator 5)
- NEDD4L (NEDD4 like E3 ubiquitin protein ligase)
- ARIH1 (ariadne RBR E3 ubiquitin protein ligase 1)
- TUFT1 (tuftelin 1)
- ANKRD11 (ankyrin repeat domain 11)
- PTK2 (protein tyrosine kinase 2)
- ABL2 (ABL proto-oncogene 2, non-receptor tyrosine kinase)
- ANKRD17 (ankyrin repeat domain 17)
- FBXO32 (F-box protein 32)
- TJP2 (tight junction protein 2)
- MDM2 (MDM2 proto-oncogene)
- MYO1E (myosin IE)
- SH3RF1 (SH3 domain containing ring finger 1)
- USP53 (ubiquitin specific peptidase 53)
- WSB1 (WD repeat and SOCS box containing 1)
- VCL (vinculin)
- UPP1 (uridine phosphorylase 1)
- MACF1 (microtubule actin crosslinking factor 1)
- SPSB1 (splA/ryanodine receptor domain and SOCS box containing 1)
- IGF2BP2 (insulin like growth factor 2 mRNA binding protein 2)
- PLOD2 (procollagen-lysine,2-oxoglutarate 5-dioxygenase 2)
- RABGEF1 (RAB guanine nucleotide exchange factor 1)
- NIPBL (NIPBL cohesin loading factor)
- PGBD5 (piggyBac transposable element derived 5)
- SDC4 (syndecan 4)
- IGFBP3 (insulin like growth factor binding protein 3)
- AGAP1 (ArfGAP with GTPase domain, ankyrin repeat and PH domain 1)
- STAT3 (signal transducer and activator of transcription 3)
- MYO6 (myosin VI)
- GBE1 (1,4-alpha-glucan branching enzyme 1)
- AGO2 (argonaute RISC catalytic component 2)
- NAV2 (neuron navigator 2)
- PSD3 (pleckstrin and Sec7 domain containing 3)
- MAP1B (microtubule associated protein 1B)
- UBE2E1 (ubiquitin conjugating enzyme E2 E1)
- OCLN (occludin)
- KLF7 (KLF transcription factor 7)
- SEMA3B (semaphorin 3B)
- FGD4 (FYVE, RhoGEF and PH domain containing 4)
- RERE (arginine-glutamic acid dipeptide repeats)
- FNIP1 (folliculin interacting protein 1)
- TNFRSF10B (TNF receptor superfamily member 10b)
- RAD51B (RAD51 paralog B)
- AHNAK2 (AHNAK nucleoprotein 2)
- RAB7A (RAB7A, member RAS oncogene family)
- UGDH (UDP-glucose 6-dehydrogenase)
- SH3KBP1 (SH3 domain containing kinase binding protein 1)
- ST14 (ST14 transmembrane serine protease matriptase)
- GNPDA1 (glucosamine-6-phosphate deaminase 1)
- FBXL2 (F-box and leucine rich repeat protein 2)
- STRN3 (striatin 3)
- ARHGAP5 (Rho GTPase activating protein 5)
- GOLGB1 (golgin B1)
- SHB (SH2 domain containing adaptor protein B)
- RBM47 (RNA binding motif protein 47)
- AFF1 (ALF transcription elongation factor 1)
- BASP1 (brain abundant membrane attached signal protein 1)
- SPTAN1 (spectrin alpha, non-erythrocytic 1)
- ITGA3 (integrin subunit alpha 3)
- BCL2L1 (BCL2 like 1)
- FBXO34 (F-box protein 34)
- JARID2 (jumonji and AT-rich interaction domain containing 2)
- H1-0 (H1.0 linker histone)

Decreased expression (100):
FN1, GAPDH, PTMA, POTEF, ASPH, NDRG1, NAMPT, PABPC1, NPM1, FTL, HSP90AA1, HSP90B1, TOP2A, RPS2, HSP90AB1, ZFP36L1, DSTN, ACTG1, ERO1A, S100A6, LAMC2, CALM2, EIF1, RACK1, RPS8,
RPS3, NUCKS1, UBC, RPS6, GOLGA4, HSPA8, LDHA, HNRNPDL, RPS13, RPL7, SET, DCBLD2, RPS12, TFG, SLC38A1, ATP1B1, CCNL1, CTNNB1, RPL37A, TMSB4X, PAPOLA, TPM4, RPL9, TPM3, RPL15,
MSMO1, HDGF, RPL11, EPCAM, MAL2, RPS27A, ATP5F1B, DDIT4, RPS17, HMGB2, CENPF, RPL17-C18orf32, RPLP0, CNBP, RPS25, GOLT1B, NFKBIA, TPT1, LDHB, TXNRD1, CD47, RPS14, MAP4K5, ISG15, TUBA1B,
HNRNPA1, TKT, BNIP3L, RBM3, ITGA2, RPS23, PKM, G3BP2, PGK1, H3-3B, ERRFI1, BRD2, EEF2, MKI67, ANLN, MBNL1, EIF4G2, RPL30, UBA6, SMC4, STARD4, CCND1, PEG10, PPP2R2A, RPL37
